WTIP
Homo sapiens, CM4AI KOLF21J CRISPRi Gene Perturbation Atlas, Harmonizome

Up-regulated genes (247):
ACSL4, TIMD4, HPR, C8orf76, PXDC1, TGM6, ESPNL, AGT, SLITRK1, GPR12, MEPE, DRG1, SYNCRIP, PTGDR, XNDC1N, CALR3, ATP6V1G2, GNA15, GRK7, CD6, CCER2, AWAT1, CCDC78, KY, CHLSN,
OR52N2, C3orf22, CIMAP1D, PI4KB, FOXP4, GNAT3, ARR3, BACE2, ST6GALNAC2, SLC36A2, GNLY, TMEM255A, LRRC74A, AKIP1, TAS2R60, THSD8, ZNF285, SETD3, SCUBE1, OR6A2, BTNL8, MEIOSIN, CCDC197, FBP2, KCNN4,
SCRN2, LMO1, IL19, ANKRD61, SLTM, SPPL2A, ALDOB, XYLT2, MRC1, AVP, MUC17, MT1M, FGD1, VPS37C, ABCC11, APOL6, CABP2, CACNG3, FSTL5, ACTL10, SYCP2, LRRC74B, TM4SF1, NUTM2F, PDE4DIP,
SIX3, KL, TBCB, PDK4, C3orf80, CXCL1, TMEM184A, SCN3B, RASD1, GJB4, SFRP4, PITX1, MSH4, CATIP, TEX29, RNF145, TLE3, TTLL3, ORM1, STRA8, IL4R, KPNA7, TNFSF4, RUNX1T1, OGFR,
DOK3, CISD2, SLC6A2, CLEC1B, UPB1, ANP32B, CLNK, KLLN, WNT11, PTCH1, CD86, LRP12, TECPR2, SYT7, SYNDIG1L, TSSK6, C12orf76, TNFRSF9, TCP11L2, SMIM43, PCDHGB2, CLEC6A, NTRK1, CCDC42, H3-7,
ZFP92, ARHGDIB, HBG2, TBX5, GPR22, VWC2L, MYH15, PCDHGA12, COL11A2, DNAJC8, H3C11, UTS2R, CLCA1, TTC24, MAP3K7CL, PHOSPHO1, TLDC2, PF4V1, SCN2B, PRRT1, C12orf71, PRPH, CCDC93, CRHBP, DVL1,
TLR7, MRPL45, OR2L2, MYO1H, IQCN, TMEM237, MNX1, H2AC8, STX11, CCDC172, SULT1A4, DRD5, RASA4B, IST1, ZFR2, F2, NPNT, ASAH2, SGCA, SEMA6A, PHACTR3, OTOP3, GLRA3, IL10RA, PLEKHH2,
GPN1, LTB, HHLA2, GABRA3, PEAR1, XPNPEP2, C5orf52, AGR2, KLK5, DLX4, NECAB1, LRRN4, ARMH2, ARL5C, HAS2, COG8, SPATA31G1, CAMP, ESX1, MYOT, CDH19, VIP, CAMK2N1, MAEL, GPBAR1,
PPP1R3G, BGLAP, GUCY2D, BLNK, NRSN1, USB1, LIMS4, PGM5, DNAJC5G, HMGCS2, RBBP8NL, TARM1, BEST3, SLC6A17, HS3ST6, PCDHB13, TRPM5, C1orf52, TMCC2, ABCC12, ZNF750, MOV10L1, SMIM28, PIP5K1B, TRIM31,
TCOF1, LAMP3, KRT86, TAS2R50, FAM9B, ZAP70, AQP4, CRYGN, SRPK3, LIG3, PIK3R6, CSAG3, BRAT1, LHX2, OR2AG1, ACER3, NFU1, SPAG8, IRGM, PDC, OR13A1, TUBA4B
